BRD-K59369769_HY-10161_HT29_6.0_h_10.0_um
Homo sapiens, Harmonizome dataset LINCS L1000 CMAP Signatures of Differentially Expressed Genes for Small Molecules

Set type: small molecule perturbation
Association: gene-small molecule associations by differential expression of gene following small molecule perturbation
Measurement: gene expression by L1000 assay

Increased expression (29):
- 1060P11.3
- ADIPOQ (adiponectin, C1Q and collagen domain containing)
- AKR1C3 (aldo-keto reductase family 1 member C3)
- ASPM (assembly factor for spindle microtubules)
- AURKA (aurora kinase A)
- CCNG2 (cyclin G2)
- CFD (complement factor D)
- DLGAP5 (DLG associated protein 5)
- EFNA1 (ephrin A1)
- ERBB3 (erb-b2 receptor tyrosine kinase 3)
- FOXO4 (forkhead box O4)
- HBP1 (HMG-box transcription factor 1)
- HMGB3 (high mobility group box 3)
- INSIG1 (insulin induced gene 1)
- JUP (junction plakoglobin)
- KLHDC2 (kelch domain containing 2)
- MYO6 (myosin VI)
- NDC80 (NDC80 kinetochore complex component)
- NQO1 (NAD(P)H quinone dehydrogenase 1)
- NSDHL (NAD(P) dependent 3-beta-hydroxysteroid dehydrogenase NSDHL)
- PGGHG (protein-glucosylgalactosylhydroxylysine glucosidase)
- RNASE1 (ribonuclease A family member 1, pancreatic)
- SCNN1A (sodium channel epithelial 1 subunit alpha)
- SH3BGRL (SH3 domain binding glutamate rich protein like)
- TBL1X (transducin beta like 1 X-linked)
- TPSAB1 (tryptase alpha/beta 1)
- TPSB2 (tryptase beta 2)
- TTK (TTK protein kinase)
- TUBA1A (tubulin alpha 1a)

Decreased expression (29):
ATP1B1, CDC25A, CXCL8, DDX21, DPH2, DUSP6, EGR2, EGR3, FHL2, FOSL1, GRWD1, HOMER1, IER3, INPP1, LIF, MAP2K3, MYC, NOLC1, NXT1, PEG3, PHLDA1, PNO1, PNP, PPRC1, PTGS2,
RGS2, SLC20A1, SPRY2, SRM
